Organism: Homo sapiens
Source: Harmonizome dataset Tahoe Therapeutics Tahoe 100M Perturbation Atlas
Set type: drug perturbation
Association: gene-drug perturbation associations by differential expression of gene following drug perturbation
Measurement: gene expression by RNA-seq

Increased expression (100):
ERRFI1 HSPA5 TXNRD1 PSD3 TM4SF1 BCAR3 CANX CD44 MT2A AHNAK SLC4A7 HNRNPA2B1 ASAP1 SMURF2 SRGN PHLDB2 PTPN12 IGF2BP3 SLC20A1 ZMYND8 RAI1 RPL3 GCLM STAT1 HIVEP3
CAPRIN2 RERE KPNB1 AP2B1 DST BMERB1 GPRC5A VIM EMP1 SERPINB9 WWTR1 EZR ADGRG6 EREG ADARB1 LDHA USP34 TMSB4X PARP14 HDLBP CELF1 CFLAR TMEM41B SDC4 CEP170
ARID4B DDX17 ACTR2 IFNGR2 ASAP2 ITGB1 OGA TOP2A PARP4 SCD MKI67 APP ANTXR2 WSB1 DPYSL2 BZW1 GPAT3 TPM4 SERPINE1 PYGB ATP2B4 SLC38A2 DLG1 FLNB CFDP1
EIF4G3 NT5E NPAS2 MACF1 TAF15 RPL4 KIAA1958 MT1E YWHAZ NIPBL SOCS6 RBM39 CKAP5 RGS4 DENND5A TFPI POM121 TOP1 TAS2R14 XPO1 RAB10 SOD2 ARL6IP1 CAPN2 MYH9

Decreased expression (100):
- GAPDH (glyceraldehyde-3-phosphate dehydrogenase)
- POTEF (POTE ankyrin domain family member F)
- TMSB10 (thymosin beta 10)
- FTL (ferritin light chain)
- PABPC1 (poly(A) binding protein cytoplasmic 1)
- EGR1 (early growth response 1)
- ZFP36L1 (ZFP36 like 1 zinc finger CCCH-type)
- ENO2 (enolase 2)
- EEF2 (eukaryotic translation elongation factor 2)
- CCNL1 (cyclin L1)
- FTH1 (ferritin heavy chain 1)
- B2M (beta-2-microglobulin)
- TXNIP (thioredoxin interacting protein)
- HMGA1 (high mobility group AT-hook 1)
- SERPINA3 (serpin family A member 3)
- RPS19 (ribosomal protein S19)
- RPL12 (ribosomal protein L12)
- TP63 (tumor protein p63)
- RPS12 (ribosomal protein S12)
- RAB7A (RAB7A, member RAS oncogene family)
- PLK2 (polo like kinase 2)
- ANXA1 (annexin A1)
- ENO1 (enolase 1)
- CADM2 (cell adhesion molecule 2)
- RPS2 (ribosomal protein S2)
- RPL36 (ribosomal protein L36)
- SMG1 (SMG1 nonsense mediated mRNA decay associated PI3K related kinase)
- EFNA5 (ephrin A5)
- P4HB (prolyl 4-hydroxylase subunit beta)
- HDAC9 (histone deacetylase 9)
- NDRG1 (N-myc downstream regulated 1)
- CALR (calreticulin)
- SEMA3C (semaphorin 3C)
- NFAT5 (nuclear factor of activated T cells 5)
- HLA-B (major histocompatibility complex, class I, B)
- TPI1 (triosephosphate isomerase 1)
- RPL31 (ribosomal protein L31)
- UBC (ubiquitin C)
- RPS3 (ribosomal protein S3)
- RPL35A (ribosomal protein L35a)
- CITED2 (Cbp/p300 interacting transactivator with ED-rich tail 2)
- CSMD3 (CUB and Sushi multiple domains 3)
- PCDH1 (protocadherin 1)
- AKAP9 (A-kinase anchoring protein 9)
- HERPUD1 (homocysteine inducible ER protein with ubiquitin like domain 1)
- ZDHHC14 (zDHHC palmitoyltransferase 14)
- PFN1 (profilin 1)
- TNS3 (tensin 3)
- HLA-A (major histocompatibility complex, class I, A)
- WASF2 (WASP family member 2)
- RASSF8 (Ras association domain family member 8)
- IL1RAPL1 (interleukin 1 receptor accessory protein like 1)
- BSG (basigin (Ok blood group))
- RACK1 (receptor for activated C kinase 1)
- TIMP2 (TIMP metallopeptidase inhibitor 2)
- ARF6 (ARF GTPase 6)
- ADAM10 (ADAM metallopeptidase domain 10)
- RPL35 (ribosomal protein L35)
- RPS23 (ribosomal protein S23)
- TMED2 (transmembrane p24 trafficking protein 2)
- CFAP299 (cilia and flagella associated protein 299)
- PLOD1 (procollagen-lysine,2-oxoglutarate 5-dioxygenase 1)
- JUN (Jun proto-oncogene, AP-1 transcription factor subunit)
- HSPG2 (heparan sulfate proteoglycan 2)
- YBX1 (Y-box binding protein 1)
- LOC102724023 (glutamine amidotransferase class 1 domain containing 3B)
- GNPDA1 (glucosamine-6-phosphate deaminase 1)
- GBE1 (1,4-alpha-glucan branching enzyme 1)
- HSP90AB1 (heat shock protein 90 alpha family class B member 1)
- RPS14 (ribosomal protein S14)
- FAM162A (family with sequence similarity 162 member A)
- PDIA3 (protein disulfide isomerase family A member 3)
- VEGFA (vascular endothelial growth factor A)
- P4HA1 (prolyl 4-hydroxylase subunit alpha 1)
- HILPDA (hypoxia inducible lipid droplet associated)
- DPH6 (diphthamine biosynthesis 6)
- SFTPA2 (surfactant protein A2)
- RPL23 (ribosomal protein L23)
- VMP1 (vacuole membrane protein 1)
- CNOT1 (CCR4-NOT transcription complex subunit 1)
- RPS6 (ribosomal protein S6)
- TOMM20 (translocase of outer mitochondrial membrane 20)
- EGFR (epidermal growth factor receptor)
- RPL21 (ribosomal protein L21)
- MAP1LC3B (microtubule associated protein 1 light chain 3 beta)
- EPHA4 (EPH receptor A4)
- SDK1 (sidekick cell adhesion molecule 1)
- MCTP1 (multiple C2 and transmembrane domain containing 1)
- ASTN2 (astrotactin 2)
- SF3B1 (splicing factor 3b subunit 1)
- UAP1 (UDP-N-acetylglucosamine pyrophosphorylase 1)
- TSC22D2 (TSC22 domain family member 2)
- SNX3 (sorting nexin 3)
- RPS25 (ribosomal protein S25)
- RPL7A (ribosomal protein L7a)
- HNRNPC (heterogeneous nuclear ribonucleoprotein C)
- TAPBP (TAP binding protein)
- PLIN2 (perilipin 2)
- PPDPF (pancreatic progenitor cell differentiation and proliferation factor)
- ATN1 (atrophin 1)

Gene list: Ribociclib_MIA PaCa-2
Ribociclib perturbation in MIA PaCa-2 cell line (Tahoe Therapeutics)
